Organism: Homo sapiens
Source: Enrichr library Drug Perturbations from GEO
Set type: genes differentially expressed after treatment with a drug or compound
Resource: http://www.ncbi.nlm.nih.gov/geo/

Up-regulated or higher (287):
S100A16, BOLA2, MTA1, PRPS1, COX7A2, SCGB2A1, TMED3, RPL13A, SEC61G, SNRPG, WDR13, LSM4, PNPO, LDHB, LMNA, SEC61B, ZHX2, RPL13AP20, KLF2, RPL23AP64, FAU, RAB9A, LILRB3, ANXA2P1, MIF,
SPINT2, RPSA, RPL38, PXDN, CHLSN, ISG20, CRACR2B, SLIRP, LSM3, SIDT2, PCP4, RPL3, SPCS2, DDB1, PHPT1, MYO5C, HDDC2, ACAT1, REXO2, ACSL1, PGM5, DDT, IGF2R, PRDX6, ERH,
CTSD, MAP1LC3A, CA12, RPL39L, PGD, ROMO1, PSMD14, ARPC5, ETFA, HK2, SLC25A10, RPS6, ATP5F1EP2, UBL3, MRPL41, PTTG1IP, COX8A, CCDC9B, NDUFV1, PAGE2, PCCB, NDUFB2, HSPA1A, SFXN4, SRSF6,
ATP6AP1, SLC16A3, ARHGDIA, KRT4, RBX1, NDUFB10, PDCD6, MGST3, SDF2L1, NPC2, SNAR-A1, RPS15, SELENBP1, MLPH, ANXA2, CITED2, SF3B5, DHRS2, PCLAF, MRPL18, P4HB, COX4I1, CYP4B1, URM1, CMC2,
COXFA4, BMP7, MTHFD2, DPAGT1, SMIM14, TMEM256, RPS29, DEXI, SEPTIN9, TALDO1, PLOD1, MUCL1, WIPI1, TMEM109, TFRC, KYNU, KRT81, CFL1, HBE1, C9orf152, SCGB1D2, ANKRD33, TXNDC17, VPS37C, RNF114,
COX6B1, TSKU, COX5B, SASH1, NAXE, RHOA, NME1, S100P, TMX2, SLC2A1, NDUFAF3, RPL27A, TMEM179B, UQCRBP1, S100A4, NDUFA1, NEDD8, TMED10P1, TOMM7, TUBB4B, CCR6, COX17, ADIRF, RTRAF, CAPN1,
MYL12B, ATP5ME, SUSD2, PRDX5, PRDX1, AHSA1, KRT8, MDH2, EVL, EIF4A1, RPS23, PRDX3, RRAGA, VAMP8, UQCRFS1, GGA1, EZR, ATP5F1D, MSRB2, H19, MANF, AP2S1, HEXB, UQCRQ, CRIP2,
ATP6V0E2, PRDX4, PPT1, S100A6, TIMP2, UROS, ROCK2, RPL7, RHOB, MRPL36, AARS1, LPCAT1, KRT19, RPL35, EEF1G, NDUFS7, UQCC2, STARD10, TSR2, HYAL1, SFT2D1, GTF2H5, COX6C, RPL23, PROM2,
CRELD2, RPS28, RPLP1, ATOX1, TSPAN13, B2M, RPS17, NDUFS8, RPS12, TXN, TMEM258, SRARP, RPS11, TMEM238, TBCA, TK1, TRMT112, H1-0, CCND1, NHERF1, EFHD1, DYNLRB1, CLCN7, NDUFB3, PAGE2B,
PAQR4, RPLP2, RPL41, LRRC26, ATP5MG, TST, DDIT4L, NDUFAB1, CTDSPL, PDCD7, COMT, TARP, LILRB1, ARL2, SRP14, BRI3, NOP10, MPC1, YIF1A, CD151, SOD1, INHBB, GTPBP4, SNRPF, COX7C,
SDHA, RPL37A, SLC7A5, IL18, STOM, APEH, JMJD8, SCIN, GTSF1, ATP5PF, PRICKLE4, RPS27A, XBP1, POLE3, PSMB1, MRPS12, ITPK1-AS1, PCMT1, PAGE5, SCGB2A2, SCYL1, TSPAN9, TMEM14B, SAE1, CD163L1,
OSBP, CPS1, RANGAP1, NDUFA8, HSPE1, MORF4L2, KRTCAP2, STT3A, EIF2S3, BAIAP2L2, GPNMB, ATP6AP2

Down-regulated or lower (313):
ACLY, ACTB, ACTG1, ACTN1, ADCY3, ADGRG1, ADM, AHCYL1, AMY1C, ANP32B, APEX1, ARHGDIB, ARPC1A, ATP5F1A, ATP5F1B, ATP5PB, ATP5PD, ATP6V0E1, ATP6V1B1, ATP6V1F, ATP9A, AURKAIP1, B4GALT5, BAIAP2L1, BCKDK,
BOP1, BRD2, BTF3, C8orf76, CAMLG, CAP1, CAPZA2, CARHSP1, CCDC6, CCNI, CCT2, CCT8, CD2BP2, CD81, CDC20, CDC37, CDC42EP4, CEBPB, CEBPD, CEBPZ, CFD, CITED4, CLEC2D, CLIC1, CLINT1,
CNDP2, CNN3, COBL, COPS5, CPE, CPNE3, CPVL, CRYZ, CSF1R, CTNNA1, CX3CL1, CYC1, CYP1B1, DARS1, DAZAP2, DDIT4, DDX21, DENND2D, DERL1, DNAJA1, DYNLL1, EBNA1BP2, EEF1A2, EEF2, EFNA1,
EIF1, EIF2AK1, EIF3D, EIF3E, EIF3H, EIF3L, EIF3M, EIF4A2, EIF4A3, EIF4B, EIF4G2, EIF4H, ELF3, ENO1, EPRS1, FAF2, FBLN1, FBXL20, FBXO32, FERMT2, FOXA1, FOXJ3, FTL, GARS1, GLTP,
GNB1, GPX2, GPX4, H1-2, H2AC18, H2AC20, H2AZ1, H2BC12, H2BC5, H3-3A, H3P6, H4C3, HACD2, HARS1, HDAC1, HIGD2A, HMG20B, HMGN1, HNRNPAB, HSPA8, HSPB1, IARS2, IER3, IFI6, IGFBP5,
ILF2, IMPA2, IMPDH2, INAVA, ITPR3, JUND, JUP, KAT2A, KPNB1, LACTB2, LAMA5, LDHA, LGALS3BP, LSM1, MAL, MAL2, MAT2A, MCUB, MED1, MED6, MKRN1, MRPL37, MRPS17, MRPS22, MRPS24,
MSH3, MTSS1, MYH9, MYL12A, MYL6, NCCRP1, NCOA4, NDUFB5, NDUFS3, NENF, NFKB1, NFKBIA, NIFK, NOA1, NOL11, NOL7, NOP53, NSA2, NUCB1, OAZ1, OVOL2, OXSR1, PABPC1, PALLD, PAPOLA,
PCBP2, PCED1B, PCNP, PGAP3, PGM1, PGRMC1, PGRMC2, PMEPA1, PMPCB, POLR1D, PON2, PPA1, PPIAL4A, PPP1CC, PRXL2A, PSMA5, PSMA6, PSMB10, PSMB4, PSMC2, PSME1, PTBP1, PTPN12, PTPRF, PTPRK,
PUF60, PURB, RAB10, RAB25, RAB40C, RACK1, RASD2, RBM22, RDH10, RGL1, RHPN2, RN7SL1, RPL11, RPL12, RPL13AP3, RPL13AP6, RPL15, RPL17, RPL18, RPL19, RPL22, RPL23A, RPL27, RPL30, RPL35A,
RPL4, RPL5, RPL6, RPL8, RPL9, RPS10, RPS13, RPS14, RPS16, RPS18, RPS2, RPS20, RPS21, RPS25, RPS27, RPS3A, RPS4X, RPS5, RPS9, RSL24D1, RSPRY1, S100A8, S100A9, SARAF, SAT1,
SCARB2, SELENOW, SERBP1, SERPINE1, SGCE, SHROOM3, SIX4, SLC25A5, SLC75A1, SNRPA1, SNRPD2, SNX3, SPPL2A, SPRED1, SQSTM1, SRRT, SS18L2, SSU72, SUMO3, TACSTD2, TAP1, TAX1BP1, TFAM, TFAP2C, TKT,
TM4SF1, TMCO1, TMEM59, TMSB10, TNS3, TPT1, TRAM1, TRIB1, TRIM2, TRPM4, TRRAP, TUBA1B, TUG1, TYMP, UBA52, UBB, UFC1, UHMK1, ULK1, UQCRH, VCL, VDAC3, VIPR1, VPS26A, VPS35,
VPS51, VTCN1, WASL, YBX3, YIPF6, YWHAQ, YWHAZ, ZBED1, ZC2HC1A, ZMPSTE24, ZNF217, ZNF704, ZYG11B

Set: Lapatinib DB01259 human GSE38376 sample 3252
Study: GSE38376
